Organism: Homo sapiens
Source: Enrichr library LINCS L1000 Chem Pert Consensus Sigs
Set type: genes differentially expressed after treatment with a drug or compound
Resource: https://maayanlab.cloud/sigcom-lincs/#/Download

Up-regulated or higher (247):
ABHD2, ABL1, ACTA1, ADD3, ADI1, ADIRF, AFP, AHCY, AK1, AKAP12, AKR7A2, ALDH1A3, ALOX5, APOBEC3C, APOBEC3G, AQP3, ARPC2, ATAD2, ATP8B1, AVPI1, B4GALT4, BBX, BIN1, BMP2, BTG3,
C7, CAPN2, CASP2, CAST, CAV2, CCL20, CCNA2, CCND2, CDC42SE1, CDC45, CEACAM6, CFAP298, CHN1, CKS2, CLC, COL11A1, COL4A3, COL5A1, COL5A2, COLEC12, CRISP3, CSRP2, CST6, CTSH, CXADR,
CXCL14, CYB5A, CYP4B1, DIO2, DKK1, DNAJC9, ECHDC2, ECM1, EDNRA, EFEMP1, EFNB2, EGR2, EGR3, EIF1AX, EIF2S3, EIF4A1, EMP2, ENC1, EPHA4, EXOSC4, F13A1, F2R, F3, FABP5, FBLN1,
FEZ1, FJX1, FRMD4B, FRZB, FST, GDF15, GJA1, GPM6B, GPRC5A, GRB7, GSTP1, HAL, HAUS2, HELLS, HIC2, HNMT, HOPX, HPGD, HSPA2, HSPA8, IFI6, IL1R1, IL1RN, INAVA, ITGAV,
ITGB1BP1, IVL, JPT1, KLK10, KLK11, KLK6, KLK7, KLK8, LGALS3, LIMCH1, LIMS1, LITAF, LMO4, LOXL2, LPCAT1, LPL, LSM5, LTBP1, LYPLA1, LYVE1, MAF, MAFB, MAFF, MANSC1, MCC,
MCL1, ME2, METTL5, MLC1, MMD, MMP10, MRPS16, MRTFB, MX1, MX2, MYBPC1, MYL1, MYL12A, NAB1, NDN, NDNF, NDP, NDUFB2, NFATC3, NLRP2, NOTCH2NLA, NPY, NUSAP1, OAS1, P4HA1,
PAICS, PDZD2, PFKFB3, PFKL, PGAM1, PID1, PIGP, PIN1, PLCXD1, PLP2, PLTP, POLR2D, PON2, POPDC3, PPP1R3C, PRKD3, PRPS2, PRR11, PTGDS, PTGES, PTN, PTPN13, PTPRZ1, PUDP, RAB20,
RAB4A, RAMP1, RAP2A, RDX, RGL1, RIPK4, RNASE1, RPIA, RPN2, RPS5, RRM2, RTL8C, S100A6, SASH1, SCAND1, SCEL, SCRG1, SDC4, SELENOP, SELENOW, SEMA3A, SIK1, SLC27A3, SLC35F2, SMC1A,
SMS, SNRPD3, SOBP, SON, SORD, SOWAHC, SPATS2L, SPINK1, SPRR3, SRC, SRPX2, STAG2, STXBP6, TACSTD2, TAGLN2, TCEAL9, TEAD1, TGFB2, TIPIN, TMBIM1, TMBIM4, TMEM100, TMT1A, TNNC1, TNNC2,
TSPAN3, TSPAN8, TTN, TXNDC9, UBA1, UBE2E3, UBE2G2, UBE2H, UBE2NL, UPK1A, UPK1B, UPK3B, VAMP8, VDAC1, WASF3, ZBTB38, ZDHHC6, ZNF160, ZNF395, ZNF432, ZNF721, ZW10

Down-regulated or lower (242):
AACS, ABCB1, ACP2, ADA2, ADAMDEC1, ADGRG2, ADH1B, AGR2, ALCAM, ALDH1A1, ALDH2, ANPEP, APMAP, APOC1, ASNS, ASPN, ATG13, ATP6V1D, AUH, BCL6, BMP6, CA12, CA2, CALCA, CAPN6,
CASP7, CBLB, CCDC28A, CCL5, CCL8, CCR2, CD14, CD1D, CD200, CD36, CD38, CD53, CD8A, CDC34, CDK5RAP3, CDKN1A, CEP57, CEP70, CFB, CHI3L1, CIZ1, CLCA1, CLDN3, CLDN5, CLIC4,
CNN1, COPB1, CRABP1, CTSZ, CX3CL1, CXCL10, CXCL11, CXCL12, CXCL9, CXCR4, DDX11, DEPTOR, DHCR24, DHCR7, DHDDS, DHRS2, DNAJC12, DNTTIP2, DPYD, DSP, EDN3, EFHD1, ENPP1, ERLIN2, F12,
FABP4, FBXO21, FGF13, FGF9, FGFR1, FGL2, FKBP11, FNBP1L, FOSB, G6PD, GAB2, GABARAPL1, GADD45A, GAL, GBP2, GCH1, GLUL, GNAS, GSDMB, HLA-B, HLA-C, HLA-F, HMGCS1, HSPA13, HSPA6,
HYOU1, IDO1, IFI16, IFI30, IFITM1, IGFBP4, IKZF1, IRF1, ISG20, ITGA5, KCTD14, KDM3A, KLF4, KRT14, KRT15, KRT18, KYAT3, L1CAM, LIPG, LPAR6, LPCAT4, LPIN1, LRRC8D, LSP1, LTF,
LXN, LY96, LZTFL1, MACROD1, MAGEA3, MAGEA6, MAGEF1, MAP7, MED24, MLLT3, MMP7, MT1F, MT1G, MT1X, MTERF3, MTUS1, MUC4, MZB1, NCK1, NEO1, NEU1, NHERF1, NPEPL1, NR2F6, NRCAM,
NUPR1, OLFM4, OXTR, P2RX1, PAIP2B, PAN2, PCK2, PCP4, PDZK1, PDZK1IP1, PGGHG, PKP4, PLA2G2A, PLAAT4, PLAC8, PLCB1, PLK2, PLXNC1, PODXL, POLG2, POSTN, PPFIA1, PRKAR2B, PROM1, PRR7,
PRUNE2, PSMD2, PTBP2, PTGER4, PXMP2, PYCR1, RAB26, RAP1GAP2, RARRES1, REEP1, REG1A, REG3A, RET, RFNG, RGS16, RGS5, RIDA, RNF130, RNH1, S100A8, SCGB2A2, SCN3A, SERPINA3, SERPINE2, SINHCAF,
SLC38A1, SLC38A2, SLC6A8, SLC7A11, SOD2, SPTSSA, ST18, ST6GALNAC2, STAT1, STC1, STK38L, STMN2, SUCLA2, SUPV3L1, TAC1, TAP1, TAPBP, TES, TFF1, TFF3, TFPI, TGDS, TIMM9, TKT, TLK2,
TMEM176A, TMEM176B, TNFRSF17, TPBG, TPD52L1, TPK1, TRIB2, TRIM36, TRMT11, UGT2B28, VAMP1, VEGFC, VLDLR, WFDC2, ZDHHC4, ZFP36, ZG16

Set: Carmoxirole
